Gene list: LJP005 MDAMB231 24H-dasatinib-0.12
Species: Homo sapiens
Database: Enrichr library LINCS L1000 Chem Pert
Set type: genes differentially expressed after treatment with a drug or compound
Resource: https://clue.io/

Up-regulated or higher (40):
- ETV1 (ETS variant transcription factor 1)
- DDR1 (discoidin domain receptor tyrosine kinase 1)
- HMGCS1 (3-hydroxy-3-methylglutaryl-CoA synthase 1)
- AQP1 (aquaporin 1 (Colton blood group))
- TFPI (tissue factor pathway inhibitor)
- BGN (biglycan)
- CRABP2 (cellular retinoic acid binding protein 2)
- ACKR3 (atypical chemokine receptor 3)
- SLC35E2B (solute carrier family 35 member E2B)
- DDIT4 (DNA damage inducible transcript 4)
- CFI (complement factor I)
- RGS1 (regulator of G protein signaling 1)
- ALDOC (aldolase, fructose-bisphosphate C)
- CFB (complement factor B)
- TUBB2B (tubulin beta 2B class IIb)
- TPD52L1 (TPD52 like 1)
- SFTPB (surfactant protein B)
- STXBP2 (syntaxin binding protein 2)
- MXRA5 (matrix remodeling associated 5)
- NNMT (nicotinamide N-methyltransferase)
- FADS2 (fatty acid desaturase 2)
- PBXIP1 (PBX homeobox interacting protein 1)
- ROBO1 (roundabout guidance receptor 1)
- NMRK1 (nicotinamide riboside kinase 1)
- C1RL (complement C1r subcomponent like)
- RALGDS (ral guanine nucleotide dissociation stimulator)
- SELENOP (selenoprotein P)
- TWIST1 (twist family bHLH transcription factor 1)
- SCD (stearoyl-CoA desaturase)
- CHI3L1 (chitinase 3 like 1)
- GJA1 (gap junction protein alpha 1)
- SULF1 (sulfatase 1)
- QPCT (glutaminyl-peptide cyclotransferase)
- TCF4 (transcription factor 4)
- ORAI3 (ORAI calcium release-activated calcium modulator 3)
- CD163 (CD163 molecule)
- TMEM45A (transmembrane protein 45A)
- TSC22D3 (TSC22 domain family member 3)
- BEX4 (brain expressed X-linked 4)
- NUPR1 (nuclear protein 1, transcriptional regulator)

Down-regulated or lower (21):
RANBP1, HMGB2, UBE2S, PLAC8, PRPS2, CDC42, F3, NIBAN1, RRM2, POLE2, SERPINE1, TOP2A, ERLIN1, CCNA2, NUP98, MELK, CDC20, SNRPB, SUV39H1, PLK1, UBE2C
